# Cell-essential genes in RD

Organism: Homo sapiens
Source: BioGRID ORCS
Library: CRISPRn phosphatase domain library (Vakoc, 2022) (CRISPRn, knockout, Cas9)
Format: Pool, negative selection
Genes scored: 217
Analysis: Log2 Fold Change (L2FC)
Hit criterion: Score.1 (Log2FC) < -1.25
Study: Polyanskaya SA (2022), PMID 35021089

Hits (15):
- TIMM50 (translocase of inner mitochondrial membrane 50): Log2FC -7.47
- PPP4C (protein phosphatase 4 catalytic subunit): Log2FC -7.31
- SSU72 (SSU72 homolog, RNA polymerase II CTD phosphatase): Log2FC -6.43
- CTDP1 (CTD phosphatase 1): Log2FC -5.16
- PTPMT1 (protein tyrosine phosphatase mitochondrial 1): Log2FC -5.14
- SACM1L (SAC1 like phosphatidylinositide phosphatase): Log2FC -4.86
- PPP1CB (protein phosphatase 1 catalytic subunit beta): Log2FC -4.73
- RNGTT (RNA guanylyltransferase and 5'-phosphatase): Log2FC -4.28
- DOLPP1 (dolichyldiphosphatase 1): Log2FC -3.36
- PNKP (polynucleotide kinase 3'-phosphatase): Log2FC -3.12
- PPP6C (protein phosphatase 6 catalytic subunit): Log2FC -1.92
- PFKFB4 (6-phosphofructo-2-kinase/fructose-2,6-biphosphatase 4): Log2FC -1.89
- DUSP28 (dual specificity phosphatase 28): Log2FC -1.64
- PPP2CA (protein phosphatase 2 catalytic subunit alpha): Log2FC -1.64
- PTPN23 (protein tyrosine phosphatase non-receptor type 23): Log2FC -1.63

Cells: RD (Rhabdomyosarcoma Cell Line)
Setup: Timecourse, 10 Doublings
Phenotype: cell proliferation
